Set: Diclazuril
Species: Homo sapiens
Database: Enrichr library LINCS L1000 Chem Pert Consensus Sigs
Set type: genes differentially expressed after treatment with a drug or compound
Resource: https://maayanlab.cloud/sigcom-lincs/#/Download

Up-regulated or higher (246):
ACAA1, ACOT9, ACOX2, ACVR1B, ADA, ADRB2, ALDH1A1, ALDH7A1, AMD1, ANGPT1, ANPEP, AOC1, AP2S1, APBB2, APOBEC3G, AQP8, AREG, ARHGAP29, ASRGL1, ATF1, ATF7IP, ATG16L1, ATG3, AXL, BACH2,
BAD, BCL2A1, CA12, CALB1, CALU, CAMK2N1, CARMIL1, CASP7, CCL8, CCNB1, CD177, CD200, CD38, CD69, CD99, CDH17, CDK14, CDKN2A, CEACAM1, CEACAM7, CFAP20, CFD, CHPT1, CLDN10, CLDN8,
COL5A2, CRYAB, CSF2RA, CXCL1, CXCL10, CXCL11, CXCL5, CYP27B1, DBI, DCBLD2, DELE1, DHRS3, DIPK1A, DKK3, DMAC2L, EGF, EIF1AX, EIF1B, EIF5A, ELF5, ENDOD1, EREG, ETHE1, FAM107A, FAS,
FLRT2, FTH1, FXYD2, FXYD3, FYB1, G0S2, GCG, GJA1, GNA14, GOLM1, GOT1, GRB14, HERC6, HGF, HHEX, HMGB3, HOPX, HOXA10, HOXB6, ID4, IDH2, IFI44L, IFI6, IFIT1, IFIT2,
IFIT3, IFNG, IGFBP4, IL15, IL1B, IL6ST, INSL5, ISG15, ISG20, ITGA6, ITPK1, KAZN, KCNJ15, KCNJ16, KDM6A, KRT14, KRT18, KRT19, KRT23, KRT6A, KRT8, LAMB2, LAMP3, LGALS2, LGALS3BP,
LIF, LIPG, LPAR2, LTBP1, MAOA, MAOB, MAP1LC3B, METRN, MFAP5, MID1, MME, MMRN1, MOXD1, MRPS12, MRPS2, MX1, MYO5C, NCAN, NDP, NDUFV1, NEBL, NEDD9, NGRN, NINJ1, NLGN4X,
NME3, NME4, NNMT, NOTCH1, NRCAM, NT5E, NUPR1, NUSAP1, OAS1, OAS3, OLFML3, P4HA2, PAEP, PAF1, PAPPA, PBX1, PBX3, PDE4B, PDLIM2, PDZK1, PLA1A, PLAAT3, PLAAT4, PLCE1, PLK2,
PLP1, PLPP1, PLPP3, PNMA2, POLR1C, POSTN, PRKX, PRNP, PRR5L, PTGIS, PTPRO, PTX3, QPCT, RAB25, RAB8B, RABAC1, RASGRP3, RBBP4, RCN1, REV3L, RGCC, RPIA, RPL10, RSAD2, RUBCNL,
SAMD4A, SAT1, SCD5, SCNN1A, SCRG1, SEC14L1, SELENOP, SELENOW, SETBP1, SFN, SFRP1, SH3BP4, SLC39A8, SLC6A8, SLC7A7, SNRPA, SNX11, SORBS3, SOSTDC1, SPEN, SPINT2, SPR, SQOR, SRPX, ST6GALNAC2,
SYNPO, TERT, TFCP2L1, TGFBR2, TIMM17A, TMEM131L, TRIM22, TRIM37, TTC39A, TXNL4B, UCHL1, UFL1, UGCG, VAMP1, VAMP8, WASF3, YPEL5, ZBED2, ZDHHC6, ZNF423, ZSCAN18

Down-regulated or lower (245):
ADAM9, ADGRE1, ADIPOQ, AKR1B10, AKR1C2, AKR1C3, ALG8, AMMECR1, ANKRD10, ANXA10, APH1A, APOA1, APOC1, ARHGEF6, ARMCX3, ASPH, ATAD2, ATP8A1, AURKA, BASP1, BDH1, BEX3, BLNK, BPHL, CAB39,
CACNA1A, CAST, CCNE2, CCP110, CCT5, CD163, CD55, CD68, CD74, CDKN1C, CDKN2C, CDR2L, CEMIP, CEP57, CEP76, CES1, CFI, CGA, CHD7, CLDN4, CLGN, CLIC1, CLIC3, COCH, COL1A2,
COL2A1, COX17, CPE, CPM, CREM, CSK, CST6, CTSS, CXCL12, CYP1B1, CYTL1, DACH1, DACT1, DCLK1, DEFA5, DENND1B, DEPP1, DLK1, DLX5, DMBT1, DNAJA3, DNM1, DPYD, DSE, DUOX2,
ECM1, EEF1A2, ELF3, ELK3, EPPK1, EPS8, ETS2, EXOSC8, F3, FABP5, FAH, FBXO34, FCER1A, FCHO1, FGF13, FILIP1L, FOXF2, FZD10, GABRE, GADD45B, GAL, GALNT3, GAREM1, GBP2, GLRX2,
GLS, GMDS, GNMT, GRIA2, GSTM3, GSTT2, GUSB, HACD3, HAT1, HERPUD1, HLA-DQA1, HLA-DRA, HSD17B11, ICA1, ID1, IGF2BP3, IKBKE, INPP1, IQGAP2, IRAK3, IRF5, ITGA3, ITGAE, JUNB, KIF13B,
KLF11, KLF2, KLF7, KLHL23, KYNU, LGALS3, LYZ, MAGEA4, MAP2K5, MAP3K4, MAP7, MCTP1, MDFIC, MEIS2, MERTK, MFAP2, MMP2, MREG, MSRA, MUC5AC, MYBPC1, MYOC, NAB1, NBL1, NELL2,
NMI, NMU, NQO1, NR3C1, OBSL1, OPN3, OSBPL8, OSBPL9, OXR1, P2RX5, PAIP1, PAK1, PCSK1, PDE3B, PDGFD, PDLIM3, PELI2, PHACTR4, PHLPP1, PIK3IP1, PLAT, PLIN1, PPFIBP2, PRAME, PRKACB,
PRKCA, PRKD3, PRPH, PRR15L, PRSS21, PSCA, PSMB8, PSPH, PXDN, RAD54B, RALGAPA1, RBM26, RBP4, REEP5, RELN, RFC2, RFC5, RPA3, SATB1, SCML1, SDC1, SERHL2, SERPINI1, SHOX2, SLC19A2,
SLC25A13, SLC25A4, SLC27A2, SLC35A3, SLC38A1, SLC38A2, SLCO3A1, SLCO4A1, SLPI, SORT1, SPAG5, SPINK4, SPRY1, SRD5A1, STC1, STK38L, STX1A, TAX1BP1, TBP, TCEAL9, THBD, TM4SF1, TMEM158, TNFRSF21, TNNT1,
TPM4, TRIM36, TUBA4A, TUBB6, TUFT1, TWIST1, TXNIP, UBE2E3, UGDH, VEGFA, VGLL4, VPS13C, VPS35, VTCN1, YWHAB, ZDHHC11, ZIC1, ZNF107, ZNF217, ZNF804A
